# BRD-K87180723

Organism: Homo sapiens
Source: Harmonizome dataset LINCS L1000 CMAP Chemical Perturbation Consensus Signatures
Set type: small molecule perturbation
Association: gene-small molecule associations by differential expression of gene following small molecule perturbation
Measurement: gene expression by L1000 assay

Increased expression (322):
GADD45B, COMMD9, SEM1, LDB1, GAMT, ZNRD2, C22orf31, ERI3, ABO, NR1H2, CD48, MSC, SIGIRR, GP9, POLDIP2, PLA2G6, ACOT8, SLC25A23, ASIC2, MAP3K12, NCDN, LSM12, CFP, POLR3C, TNNC2,
ACVRL1, DHX58, CD79B, MYL5, TAF6L, RBPJL, RBFOX1, UROS, MYL6B, G6PC3, CBX2, RWDD2B, FSD1, OXT, SLC35H1, PECR, MOSPD3, MXD4, ANKZF1, CHPF, TBC1D17, DOK2, NEFM, PKD2L1, USP9Y,
FBXL18, DTNB, MRPL11, RTN2, ZNF467, OSBPL9, POU5F1B, RAB40C, CYB561, MUC16, PLPPR4, PLEKHJ1, AAAS, LENEP, HCFC1R1, ATN1, MTNR1B, MRPL2, MRPS18A, FRS3, HMGCL, AMBRA1, RENBP, COG4, GSDMD,
PTPRU, ZNF444, BPHL, ZNF544, TNNT1, BBLN, MYOZ1, RPS6KB2, APOA4, DNAJB5, NMUR1, S1PR4, FARS2, SPIDR, SIL1, TMEM132A, MYL11, TUBB4A, DEFA6, TENM3, PSTPIP1, KLHDC3, MAP4K2, PRR15L, NIPSNAP1,
PRRG2, MSRB2, SHFL, ALG12, OSM, ZDHHC24, DBH, SMG6, CAMK2G, IQSEC3, UBXN1, KANSL3, KIAA0319L, PLEKHO1, APBB3, STK17B, CAPN10, SNCG, LAGE3, MAL, ATG13, MXD3, SREBF1, FDXR, CLDN11,
PSKH1, SCARB1, TNNC1, LMX1B, CAPN5, REX1BD, MGMT, ETV4, ABCB8, STK16, H1-1, SLC5A5, SESN1, WDR41, POLR2E, RARRES2, ZNHIT2, RAB4B, HEYL, ABCD1, NKIRAS2, AMDHD2, GRM4, EPHA1, CSNK1G2,
NT5DC2, MEIS1, TMEM94, TNNT3, PSMD4, PREP, ADGRL1, KDELR1, CACNB3, OSGEP, PPDPF, MRPL28, NDOR1, IFIT3, TNNI2, PITX3, MUC4, RAB8B, FANCA, SLC9A3, GRAP, RARA, MTSS2, IFITM1, DOC2B,
GTF2F1, DCAF15, CRYGC, DNASE2, XAF1, LILRA1, SLC26A6, MYG1, RBMS3, VEGFB, PRKACA, TTLL1, FAT2, HOXA6, NUDT2, BRMS1, DHRS12, GRAP2, QPRT, NDUFA3, TMEM131L, SSX3, ZNF821, PYGM, IL16,
EGLN2, UPB1, NEK3, PLCB2, TGIF2, TAF1C, TRPV4, TUBA4B, CEND1, SCN1B, DEAF1, LHPP, GET3, SSBP3, TPGS2, ADISSP, LGALS2, MECR, STK11, APOBEC3F, CBY1, TNNI1, F2RL2, PCIF1, TOP6BL,
TM9SF4, ZFHX3, REEP5, KLHL1, NABP2, EIF1AY, PYY2, MRPL48, MYCNOS, DCTN1, LMO1, WDR18, CTAG2, NDRG4, DBNDD1, PCDH1, NCLN, EVX1, PIK3IP1, OBP2A, STRN4, NT5C, MBL1P, STON1, GRTP1,
IKBKG, LMTK2, NDUFS8, RPRM, TARS2, CALHM2, BCAS3, PGAP4, IFIT1, FADS3, MFNG, BCL2L10, BCAS4, PTPRCAP, GPX4, MGAT4B, SV2A, ANAPC15, SOD3, PML, MYH3, SMPD2, PRDM12, EBI3, CR1,
CAMKMT, DBP, ITGAL, CDKL2, HDAC5, ACTN3, UNC93B1, CCDC40, CYP1A1, TNFSF10, HAPLN2, PODNL1, DELE1, FFAR3, GALK1, CUEDC2, AVPR1B, H1-4, LILRP2, CRYBB3, TJP3, PTGIR, SAMD4B, ISOC2, ARF5,
PLAG1, PLEKHO2, POLL, GFRA3, PRSS12, KLC2, NUTF2, PDCD1, LSM4, ST6GAL1, STMN3, RPL13A, SIGLEC9, NCR2, NINJ1, SPON2, STIMATE, BCAT2, PAOX, SLC6A7, CCDC28B, ARHGDIG

Decreased expression (264):
GOSR1, ZNF180, ZNF112, ST8SIA1, MATCAP2, ZNF107, APPL1, PGK1, NCKAP1, PCNX4, ZNF529, CMPK1, RRN3, GPM6B, PER3, FZD1, ARHGEF12, GRIA2, MOB1A, PAPOLA, CEP290, ZNF43, RINT1, PLCXD1, ZNF274,
SOCS6, ZFX, BAZ1A, SLC39A14, ZFP37, ZCCHC4, FCHSD2, FUT9, ZSCAN32, ZNF302, ANO1, ZNF510, ZNF117, APC, PLOD2, TASOR2, SFMBT1, GSPT1, LHFPL2, DDX10, DUSP4, BMI1, TAS2R1, SLTM, CROCCP3,
RBM41, SMCHD1, BAG5, TWF1, STAM2, TXNRD1, DIP2C, ACTR3B, RASA2, ZFP30, TRIP11, RAB3GAP1, SPP1, NUCLEOLIN, LPIN2, DDX3X, SEPTIN10, SLC5A4, TEX15, MED17, NME1, BPGM, DDAH1, RHOA, ARCN1,
ZNF227, SIRT7, CTAGE1, ZNF177, COL8A2, ECT2, GDAP2, GGA2, BZW1, ZNF143, STAM, JAG1, GPM6A, ZBTB43, IKBKB, H2BC12, ZNF84, ITPR1, NLGN1, PHF8, ZNF484, RPGRIP1L, ZNF492, LOC155060, CD84,
PAPPA2, MARK3, CYLC1, USO1, TVP23B, EIF1AX, PHLPP2, ZNF239, POLQ, QTRT2, RAB7A, CCDC15, TSPO, UGGT2, TAB2, ZNF287, ACTR3, SH3GL2, AHCTF1, UTP18, IRS1, CHMP3, EGLN1, MORF4L2, CCDC82,
APOOL, EIF4H, CCDC93, KLHL20, TGFA, ADAM9, PPP1R3C, MS4A5, KRIT1, HK2, TOM1L1, KIF24, OR6A2, ANKRD17, ZNF623, RCOR1, ACTR2, WDFY3, PLAC1, OLR1, PLEKHA2, ZBTB40, TTC28, CCNT2, RBBP6,
MAGI2, ZNF197, C10orf88, E2F3, GNE, RALGAPB, ITGAM, TEAD1, PRDM4, RPS25, CCDC121, VEGFA, PTPN11, ACO1, CERS6, ZNF518A, CX3CL1, DPY19L2P2, CDCP1, TRIM9, PLK4, HDAC4, SSTR2, TOR1AIP1, ZNF764,
MFAP3L, SDCBP, GCC1, TMF1, CALCOCO2, KIF4A, DDX27, SOX9, MDFIC, FZD3, FANCI, SEC24B, TMEM254, GSTM4, MYBL1, NEK11, USP7, SERPINB5, IQCK, MYO9A, CENPI, H2AZ1, TAF1A, TRPS1, KAT2B,
RFPL3, UBE3A, ZNF432, ZNF493, GBE1, MAPK1, OR2B2, UBQLN2, METTL4, KRT37, PROZ, LRP2BP, ALMS1, UBR2, RBL1, KIF5C, PRKD1, SUSD5, ISLR, PTGES3, NFATC1, VEZF1, MAP4K3, QSOX1, MED14,
IFT81, NRN1, HAUS6, RPAP2, CEP97, RNPS1, GLRB, ARSJ, TAS2R4, KCTD9, ZNF248, CD3E, HNRNPDL, EPS8, PPBPP2, NETO2, TENT5A, ZBTB6, TAS2R16, FUBP3, MAP2K1, MACIR, CNR2, WEE1, GAN,
ZNF184, RNF128, NHLRC2, LRIF1, BTN1A1, SRPK2, FAM204A, ZNF280A, ZKSCAN5, ANXA10, ZFR, MMP8, R3HDM1, ZNF135
